# LJP009 HCC515 24H-ZM-447439-10

Organism: Homo sapiens
Source: Enrichr library LINCS L1000 Chem Pert
Set type: genes differentially expressed after treatment with a drug or compound
Resource: https://clue.io/

Up-regulated or higher (70):
FZD7, MEIS1, CXCL2, HTATIP2, CASP7, CLCN3, DUSP1, DCLK1, FAM171A1, CXCL1, PGD, FADS1, SQSTM1, BTN3A2, BIRC3, SFTPD, MMP7, NEU1, ANXA6, KYNU, CIT, WFDC2, NFKBIA, ME1, POSTN,
DRAM1, IGF1, CDC42EP3, VAT1, NEDD4L, CYP1B1, HMOX1, WDTC1, P2RX4, PENK, SCGB1A1, WDR45, PHYH, MYBPC1, MFAP5, EGFL6, CD55, CXCL5, TFF3, DMBT1, NPC1, PIP, OXTR, WIPI1, HDAC6,
CEACAM5, BASP1, SFTPC, XIST, ICAM1, SORBS2, IRS2, TPP1, CST1, CADPS2, SLC7A11, SCGB2A2, PYCR1, CTSL, ABCC4, ISCU, NNMT, ALCAM, TLR4, MSMO1

Down-regulated or lower (51):
ARL4C, S100A9, GATM, SLC27A2, S100B, POLE2, PLBD1, KLK11, DDX3Y, ATP1B3, RPS4Y1, PRKAR2B, VGLL4, THAP11, NSG1, NET1, ADIRF, PDCD4, CALM1, PDLIM1, USP1, HTRA1, CYP3A5, ILKAP, CTSZ,
TFRC, AK4, TUBA4A, HK1, GMPS, AEBP1, KANK1, CCL2, LYZ, CDC42BPA, RANBP1, CDC42, NID2, VDAC1, FGFR3, CHIC2, HPRT1, COL1A2, ACTB, PLEKHJ1, AHNAK2, ZNF274, CD24, TF, COL6A2,
PRKCH
